Organism: Mus musculus
Source: Enrichr library RNA-Seq Disease Gene and Drug Signatures from GEO
Set type: genes differentially expressed between conditions of a GEO RNA-seq study
Resource: http://www.ncbi.nlm.nih.gov/geo/

Up-regulated or higher (496):
Epb41l5, Zmynd8, Supt5, Gm5641, Dusp14, Amotl2, Cav1, Dbn1, Gnai2, Nrp1, Bsg, Hnrnpf, Wbp2, Flna, Gmfb, Dnaja1, Dlg1, Map4, Sptbn1, Shroom3, Tceal9, Wdr26, Map3k7cl, Atp11a, Surf4,
Ptma, Rai14, Kank1, Add1, Pabpc1, Hsp90aa1, Acly, Arrb1, Bmpr1a, Cotl1, Limch1, Ccnd3, Ubb, Mbnl2, Arhgap24, Psap, Arhgap23, Phip, Bex3, Dlc1, Arf3, Col4a5, Klf6, Anxa6, Rnf181,
Synpo, Bcam, Golga7, P3h2, Basp1, Tpm1, Wls, Spag9, Utrn, Akr1b1, Palld, Dab2, Marcks, Tuba1a, N4bp1, Mycbp2, Ifit3, Nfat5, Wnk1, Ube2v1, Nono, Tnfrsf22, Prpf8, Agpat5, Txndc5,
Slc25a20, Arhgdia, Acta2, Fat1, Eif5, Myo1c, Ctnna1, Nisch, Prss35, Dhcr24, Fuca1, Npr3, Spon2, Arf4, Macf1, Jund, Nupr1, Asah1, Ywhaz, Vdac1, Magi3, Glrx3, Lipa, Lama5, Prss23,
Polr2m, Sytl2, Nid1, Cobl, Ccdc80, Iqgap1, Pik3c2a, Gabarapl1, Ilk, Dnaaf9, Myo6, Tcn2, Hdlbp, Atp6v0c, C1qtnf6, 5031439G07Rik, Tceal8, Hsbp1, Sorbs1, 2610008E11Rik, Ajuba, Npnt, Arvcf, Zscan4f, Clic4,
Ldb1, Sema3f, Prkar1a, Oat, Plk2, Slc4a2, Steap2, Scube3, Aldoa, Msn, Carhsp1, Slc48a1, Afap1l2, Ostf1, Nopchap1, Hnrnpu, Sema3c, Arpc5, Ppia, Mib1, Ripor1, Ddx17, Ablim1, Gpc4, Vdac2,
Pakap, Sulf2, Tmem72, Rab7, Ddit3, Col4a4, Gnaq, Ybx1, Calu, Man2b1, Cep170b, Cobll1, Ankrd11, Pik3r2, Ptms, Actn4, Nid2, Ahcyl1, Snn, Npc2, Gm42927, Lamc1, Mindy3, Ddx5, Ppp1ca,
Phlda3, Dctn1, Calm3, Atp6v0d1, Actn1, Vcl, Glipr2, Piezo1, Pax2, Flnc, Tcf25, Ppp1cb, Aqp1, Rtn4, Trp53i11, Tpcn1, Copa, Ddb1, Rtn3, Uaca, Zwint, Hmgcs1, Prkci, Lbh, Pik3r3,
Pmaip1, Igfbp2, Hnrnpk, Coro1c, Myh10, Cnn2, Atp5f1b, Ptk7, Sox4, St13, Rab1a, Mfge8, Map4k4, Polr2a, Cct8, Tmed5, L1cam, H3f3b, Pdzk1ip1, Itga3, Clta, Rnf187, Ube2d3, Txnrd1, Lamb1,
Wwc2, Uggt1, Prkcsh, Lin7c, Abhd4, Ly6e, Mmp14, Epb41l2, Enah, Cnot1, Gtse1, Rac1, Hnrnpul2, Alcam, Eps8l2, Col4a2, Ctxn1, Atp1a1, Bcar1, Lrp1, Ppp2r5d, Rsrp1, Tead1, Ehd1, Eif3a,
Tmem59, Aars1, Cttn, Map4k3, Parva, Scoc, Ap2b1, Ly6f, Cyld, P4ha1, Itm2b, Uba1, Usp9x, Atxn7l3b, Plscr2, Ap2m1, Lpp, Hnrnpab, Anxa2, Fam107b, Ftl1, Ogn, Ifngr1, Ptbp1, Cul4b,
Wdr1, Col4a1, Mdm2, Gas1, Timp2, Fads2, Eif5a, Pdlim5, Cd164, Dmpk, Ssr2, Aif1l, Gsn, Nf2, Fermt2, Gpx4, Prrc2b, F11r, Btg2, Gstm1, Ndst1, Lima1, Flnb, Fscn1, Odc1,
Mlf2, Hsp90ab1, Wwp1, Slf2, Arhgap29, Ankrd1, Fkbp9, Cttnbp2nl, Lamp1, Armc10, Fads1, Srrm2, Scd2, Tnc, Serpinh1, Gm13394, Rsu1, AW549877, Pcyox1, Cyb5b, Picalm, Pgam1, Cox4i1, Zyx, Plxnb2,
Grn, Grina, Col8a1, Tmsb4x, Slc12a4, Tmbim6, Crip2, Wsb1, Myo1e, Ftl2-ps, Cyp1b1, Dlgap4, Gipc1, Pmp22, Ubxn1, Ccn4, Eno1, Eif4g1, Cyb5r3, Actg1, Ddx3x, Caprin1, Lasp1, Ubr5, Tjp1,
Cdh2, Itga1, Ankrd13a, Spcs3, Akap12, Ezr, Aplp2, Spart, Sdc4, Ms4a2, Frmd8, Ivns1abp, Actb, Ncoa4, Filip1l, Cdh16, Canx, Ldhb, Tax1bp3, Ddr1, Dag1, Calcoco1, Pdcd6ip, Clcn5, Chd4,
Laptm4b, Son, Svep1, Wbp1l, Myl6, B230219D22Rik, Cemip, Vim, Agrn, Cited2, Hipk2, Cndp2, Ube4a, Slc2a1, Tns3, Shc1, Wwtr1, Mfsd1, Spry1, Cntf, Hacd4, Llgl2, Ywhae, Sparc, Tsc22d1,
Gm21092, Mprip, Ptpn13, Ftl1-ps1, Ap2a2, Tmpo, Tpm4, Cxadr, Tagln, Ywhab, Cfl1, Ets1, Hnrnpm, Gtf3c1, Rnf19a, Net1, Sdc2, Ptpn14, Fhl1, Ptprf, Itga6, Col18a1, Vat1, Fasn, Ergic1,
Dkk3, Slc25a3, Fkbp8, Sidt2, Slc12a2, Cacul1, Galnt2, Gnas, Marcksl1, Phldb2, H3f3a, Gnb1, Top1, Scp2, Prrc2c, Jag1, Ppfibp1, Timp3, Btf3, Lgmn, Trak2, Glud1, Gm10123, Cap1, Myh9,
AC149090, Lgals3bp, Csrp1, Atxn10, Nedd4, Nceh1, Raly, Cdc42, Aldh1a1, Ctr9, Pgrmc2, Napa, Atp1b3, Ca2, Srsf5, Pcbp2, Pcgf3, Ptpn11, Chfr, Sel1l, Plod2, Hdgf, Cavin1, Pkm, Ndrg1,
Plekhb2, Cpe, Cryab, Hspg2, Msrb3, Peg3, Pxn, Ctnnb1, Myl12a, Tln1, Arpc2, Eprs1, Tpm3, Dstn, Eef1a1, Tmed7, Nectin2, Sptan1, Mxd4, Pfn1, Nars1

Down-regulated or lower (496):
mt-Nd6, Cast, Aldh2, Rack1, Dync1li2, Tmem245, Adamts1, Rpl8, Nrp2, Ago1, Adh7, Tnk2, Tbrg1, Iqsec1, D030056L22Rik, Frmd4a, Topors, Ccnd2, Spns2, Sec16a, Maff, Anxa8, Fbxl5, Aifm1, Clcn7,
Tmx3, Ifit2, Mpp1, Fat4, Fth1, Dap, Mfn2, Nfib, Serinc1, Pea15a, Ssr3, Vps26a, Ube2w, Mink1, Itgb1, Tusc3, Gbp4, Asah2, Golim4, Chpf2, Habp4, Bcat1, Rab11fip5, Gm7536, Cald1,
Bst2, Arpc1b, Gns, Prune2, Cyp4a12a, Usp46, Inhbb, Fbxo25, Il6st, Gba1, Retreg2, Tbc1d9, Purb, Herpud1, Bst1, Syde1, Rnd1, Lrp10, Rhbdd1, P4hb, Spp1, Ldlrap1, Fyco1, Sgpl1, Prkx,
Sppl2a, Xdh, Parm1, Slc25a44, Osbpl5, Bicd2, Usp54, Derl2, Lamp2, Ryk, mt-Nd3, Gsto1, Furin, Tor1b, Pigk, Ampd3, Atf6, Ano3, Psme2, Otud4, Capn2, Tes, Syap1, Cnot12, Slit2,
Hhip, Tle5, Nagk, Pank3, Itgb5, Ehd4, Lgals3, Ddhd2, Ccn1, Skap2, Cct7, Rpl4, Hyou1, mt-Co1, Inmt, Plaur, Hs6st1, Entpd4, Atp2a2, Ptpn22, Serpinb9b, Olfm1, Ipo4, Arl6ip5, Pdia6,
Ptgfrn, Ccng1, Tubb5, mt-Cytb, Gdi1, Bid, Gdf15, Nr3c2, Thbs1, Taldo1, Ikbkg, Arhgap10, Fgd3, Gvin2, Nfic, Clptm1l, Adam9, Slco2a1, Agps, Susd6, Slco1a5, Pkd2, Slc25a24, Loxl4, Galnt17,
Enpp5, mt-Nd4l, Pon2, Rps6ka4, Adamts5, mt-Atp8, Ldlr, Slc38a6, Sumf1, Rcn2, Lratd2, Itfg1, Serpine1, Tpt1, Acsl5, Emc3, Ptgs2, Rock2, Pla2g6, Rpl10a, Rpl10a-ps1, Arhgef18, Rab22a, Serpinb6a, Lpgat1, Hspa8,
Ehd2, mt-Nd2, Ccn5, Tinagl1, Manf, Herc3, Trip11, Tmem132a, Znfx1, Hspa5, Ifi47, Msln, Ntn4, Gm10275, Aco2, Atrn, Unc5b, mt-Co3, Cdkn1a, Plin2, Pacs2, Rpl10-ps3, Elk3, Pttg1ip, Txnip,
Map6, Wfs1, Ccn2, Wnt9a, Dync1h1, Heg1, Eif4b, Acox1, Romo1, Psmb10, Ipo7, S100a11, Ccnd1, Cflar, Gstp1, Ttc13, Steep1, Clcf1, Atp6v1g1, Aktip, M6pr, Lipg, Pfkp, Erap1, Tnfrsf23,
Ivl, Mob1a, Tnfsf18, Ddah1, Lrrc8c, H6pd, Gm5537, 9530068E07Rik, Tspo, Mfap3l, Lman1, Slain2, Ago2, Atl3, Ubc, Fzd6, Entpd4b, Rhoc, Tgtp1, S100a4, Ext1, Megf8, Mcfd2, Ass1, Ano6,
Wsb2, Gbp9, Tgtp2, St3gal5, Prnp, Ttll12, LHFP, Bod1, Gm15459, Rab11b, Ctsb, Snx8, Zbtb4, F2r, Jpt1, P2rx4, Serpinb9, Inhba, Csf1, Prdx6, Hbegf, Prkar2a, Adamtsl4, Bpgm, Neu1,
mt-Atp6, Cd44, Rbl2, Slc25a37, Mt1, mt-Co2, Huwe1, Sh3bp5, Ctsz, Cc2d1a, Tnfaip1, Tubb4b, Dazap2, Pigs, Tnks2, Stom, Ero1a, Ahnak2, Nfe2l2, Col5a2, Bhlhe40, Dcaf8, Rnh1, H2-K1, Hmox1,
Cdc50a, Sh3pxd2a, S100a7a, Zbp1, Sqstm1, Rdh10, Bhlhe41, Aff4, Med14, Uhmk1, Siglecg, Mical2, Rpl18, Fn1, Tapbp, Rps24, Wnt7a, Ctsl, Cfl2, Unc45a, Gdf11, Ormdl3, Ankrd13c, Dst, Rps15,
Hspd1, Mospd2, Clock, Tulp4, Pafah1b2, Gbf1, Nek9, Insyn1, Rpl17, Lman2, Hsp90b1, Spop, Anxa3, Gars1, Tor3a, Ccbe1, Itgav, Rras2, Rpl3-ps1, Emp1, Ppt1, Mtmr10, Cp, Tmem168, Dcbld2,
Srd5a1, Tmem140, Mlec, Myo1d, Parvb, mt-Nd5, Ezh1, Adipor1, Nhlrc3, Tnfrsf12a, GM20390, mt-Nd1, Fgfr1, Zbtb7a, Ube3c, Prr13, Fmn1, Cyp4a12b, mt-Nd4, Lxn, Gvin4, Ankfy1, Tmem123, Eef1g, Rab5b,
Fbln2, Sema7a, Hif1an, Gm10163, Tpt1-ps3, Slc22a23, Mt2, Srxn1, F3, Ermp1, Crim1, Pgk1, Ctla2a, Adgra3, Smim14, Slc4a4, Cst3, Esd, Prdx1, Golga2, Tgoln1, AIM1, Rusc2, Pfn2, Vldlr,
Niban2, Rps12-ps3, Lamtor1, Ugdh, Praf2, Twf1, Klhdc8a, Ndufs2, Endod1, Nme2, Ecm1, Ctxnd1, Kctd12, Kidins220, Eif4a2, Mcl1, Ttc39b, Rpl7, Kirrel1, Ctsd, Pla1a, Lats2, Gpr137b, Pxdn, Plat,
Nploc4, Scyl1, Itpripl2, Cmpk1, Tsr1, S100a6, Irf1, Lmo7, Slc12a7, Col5a1, Creld1, Itpr3, C2, Sdc1, Oxr1, Plekha3, Ifngr2, Tef, Mid1ip1, Ankib1, Calr, Ostm1, E2f1, Rnd3, Laptm4a,
Fmnl3, Tbc1d20, Tkt, Tgm2, D5Ertd579e, Plxna1, Tpi1, Capg, Rps8, Pkd1, Fam20b, Tuba4a, Ubap1, Anxa1, Cgnl1, Bicc1, Slc19a2, Cct3, Prdx5, Tuba1b, Ipo5, Cmtm4, Ankrd52, Ogfod1, Emp3,
Tmem184b, Lrp2, Atg2a, Mapre3, Tor1aip2, Alkal1, Tgfbr2, Pcolce, Pmepa1, St6galnac6, Col12a1, Tmem127, Cpd, Ginm1, Txndc17, Kars1, Irgm1, Epha2, Ahnak, Ube2b

Set: mir-93 Kidney (podocyte) Transfected GSE64080
Study: GSE64080
